Set: BD-60-ZK54_10uM
Species: Homo sapiens
Database: Harmonizome dataset NIBR DRUG-seq U2OS MoA Box Gene Expression Profiles
Description: Dose=10uM, 4-[4-(4-(6-Chloronaphthalene-2-sulfonyl)piperazine-1-carbonyl)phenyl]pyridine 1-oxide, Inhibitors of Blood Coagulation Pathways;Coagulation Factor Xa Inhibitors targeting F10 (Novartis, 22628097)
Link: https://pubchem.ncbi.nlm.nih.gov/compound/22628097
Set type: drug perturbation
Association: gene-drug perturbation associations by differential expression of gene following drug perturbation
Measurement: gene expression by RNA-seq

Increased expression (37):
UBC, RPL38, P4HB, RPL37, RPL35A, RPS27, PYCR1, FAU, MT1E, TMEM258, SSR4, SIGMAR1, SEC61B, SEC61A1, RPS18, MYL12B, SSR3, ECH1, OST4, AKR1A1, PHGDH, COX6A1, MZT2B, COX6B1, HSPA8,
ATP5F1E, S100A6, RPLP2, RPL37A, UBB, APEH, SSR2, TMEM214, RPS19, RPS29, PCK2, TMSB10

Decreased expression (42):
RPL11, NFKBIA, RBPJ, RXYLT1, LRRC37B, MYL6, CDC20, TARDBP, SF3B6, ZNF740, KRT81, RPS14, TOR1B, CERS6, SPG21, DNAJC11, IFNGR1, DCAF7, CMTM3, GFM2, ZSCAN29, UBAP2, KIF5B, PPDPF, SAV1,
HRNR, USP21, PPM1G, CDKN3, MRPL30, LDHB, STYXL1, RNF11, DAND5, RBFOX2, SATB2, HNRNPD, INTS4, PRRC2B, LRRN1, MAGED1, ATP6V0C
